Organism: Homo sapiens
Source: Enrichr library Sciplex Drug Perturbation Signatures 2025
Set type: genes differentially expressed after treatment with a drug or compound
Resource: https://jaspar.elixir.no/

Up-regulated or higher (499):
PPP3CA USP22 SPHK2 KIAA0319L RERE SFXN1 MPG ABI2 PSMA4 RPL19 DHX57 CERS6 BICD1 RPL23A RANBP2 KRT7 LAMA5 PM20D1 FAT1 PFDN1 GTF3C1 CAPZA2 EXT2 AGTPBP1 ATP5MC2
KHDC1 SRBD1 PRPF8 IGF1R S100A6 NVL HSPG2 CRTC3 CHLSN TOP6BL KRT18 ZFP36L1 MKI67 LASP1 TMEM164 CTSB LRRFIP1 RBM26 FAM169A PRKAR2A MYOF NSD2 CYP4F11 UBE2L3 LONP2
CD99L2 USP34 TMEM161A CDYL ZNF704 SPECC1 RPN1 ORAI2 FUBP1 MCM5 SIPA1L3 MLLT3 NOL4L YME1L1 MCUB MTMR3 SLAIN2 CAVIN1 TOP2A PRKCE PLCB4 GTF2IRD1 PABPC1 NEO1 TRIOBP
AOPEP MCM4 RBM25 SYNGAP1 SPTBN1 FARP2 ABCC4 SSR4 DOCK10 CES1 KATNIP AP1S3 ROCK2 CSPP1 FAM120AOS TMBIM6 PTMS NAA20 ZNF367 LIMCH1 HJURP KTN1 ADAM23 LAPTM4B ABHD3
RBM6 RPS15 CEP97 PCDHGA5 HIBCH CPSF2 ARHGEF11 BAZ1A OSBPL10 ENOX2 MZT2B H3-3B IP6K1 UACA ZC3H3 AHSA1 TBXAS1 LAMP2 UBAC2 TTC3 SGMS1 RHBDD2 MAML2 TRAP1 TOM1L2
ACBD6 ARID4B CDC123 CEP290 AGFG1 XRCC5 ZNF496 HSP90AA1 EPC1 API5 BZW2 DST CAMK2G ARHGAP5 ARL6IP1 MEGF9 KREMEN1 RPS6 CDC42SE2 RPRD1B RNF40 KPNA1 EIF4G3 NOC2L SCRN1
ARHGDIA GSR GANC TSPAN4 NAP1L1 UBXN2A GCLM TGOLN2 RPS12 GTF2H3 TOR1AIP2 PPP1R12A SLC67A1 MRPL41 DCLK2 BAZ2B PPP2R2C COX4I1 VIM TMPO NFATC2IP ZFAND3 UBR3 SKIC3 TBC1D14
DENND5B SFPQ MYO1B NUP210 PDE10A RNF115 NFIA NBEAL1 TMEM67 FER BMP1 PDE4D BRMS1L ADAM10 C2CD3 SEPTIN9 PARP14 SEL1L AAK1 PRMT3 SETD5 GCLC MLEC NOP2 MGST1
RPLP0 CSNK1G3 ALDH3A1 PPP1CC TRIP12 FTL AGR2 RBM10 JAK1 DIS3L KIF21A MAP1B SUCLG2 DHCR7 TBL1X SGCE RESF1 CCDC186 SLTM PTP4A2 NCAPD2 POM121 ACTN4 BRD3 NXN
DCDC2 EIF3J HP1BP3 FTH1 CASK MLLT10 SUZ12 GOLGB1 ALDH1A1 EEIG1 GINS1 HSPD1 SLIT3 TBC1D5 ARHGAP35 DCAF7 RPS7 KRT8 PRPF40A IMMP2L RFX7 NDC1 NUB1 TCF12 MRPL13
EPB41L1 LIN7A KDM2A BRI3BP GNAI1 XPO4 AGO2 TAF3 HUWE1 USP6NL MINK1 CTBP2 SOX12 KHSRP RNASE12 ANKRD11 CANX FLOT1 DSPP TUBA1C SCN9A CENPE GRIN2B STK17A CINP
MDN1 RPL38 CSE1L GPX8 PBX1 NBAS RTN3 NOP56 KLHL22 TTC1 GALNT18 MALL ST7L PHACTR2 VTI1A ZDHHC9 COPB1 KCTD20 TAX1BP1 SMAD5 RHOBTB1 PDS5A SLC38A1 ANXA1 COMMD10
HECTD1 SGCD PARD6B DSG2 MAPK1 USP24 ATG9A PIAS1 PRP4K STAM2 PLEKHA6 MED13L SLC3A2 VPS72 COL5A2 GTF2E2 CNTLN AGPS NUP107 ZDHHC21 TNKS2 CELSR2 BRCA1 BRCC3 ZSWIM9
TAF1D ORMDL2 ITGA6 GPS1 ARPC1B NR3C1 RTN4 RPL8 ATAD2 SKP1 NRF1 PFKP CELSR1 PRKD1 MTREX NUSAP1 UBE2K OSBPL8 MGAT5 MRPS11 SND1 SLK RASSF3 PEPD EIF4B
MTG2 EIF2AK1 RPS9 CD81 UBC OAZ2 LPIN1 RNASE3 MRPL48 KIF5B FAM120A EIF1AX AGPAT2 HSPA5 MELTF MSH3 PLCXD3 KRT81 XPO6 ATRX NRCAM LIN28B VKORC1L1 PCOLCE2 MAP7D1
ACTR2 FKBP4 ZFR GTF2F2 NUCKS1 SCFD1 MBD5 MAP7 IGF2BP1 PCF11 KPNA4 PLCE1 CARS1 MYL6 RPS29 MAP4K4 FOXM1 GPRIN3 EIF3A FANCC PSPC1 TAF7 MYO1E EIF4G1 RRP12
DNMT3A INTS7 ITGB1 HSPA8 SLC1A5 TBCD CNTN1 PRPF40B CSNK2A2 SMC4 DPYSL2 MRPL3 HDAC8 IFT81 GPBP1 CLUH ZNF407 GAPDH ASPH NCAPG2 CST1 RAB10 MARCKS SCARB2 MUC5AC
SRRM2 MYO10 USP49 MARK3 GGNBP2 EIF5B AKR1C3 ERBIN SLC7A11 KARS1 DLG1 XIAP PGRMC1 RPLP1 MNAT1 CENPF EEF1A1 KPNB1 CMIP POGZ UBE2R2 NDUFB8 RPS2 CRIM1 HCFC1
MRC2 MRPS5 PHKA2 BLVRB TUBB4B ST13 SIMC1 TARBP1 USP12 NAMPT PDIA3 TXN2 RPSA DNM3 UBASH3B TGFB1 PMEPA1 ILF3 EMC10 MAP4 FAM133B RABEP1 DIS3L2 KAT6A WDR33
ZNF280C KSR1 HIF1A MAML3 WWC1 PDE3A CCDC59 COX6A1 ITGAV GABPB2 TUBB NOVA1 ACTG1 MYO5C MYO5A GEMIN5 TRAPPC9 LARP1 CEP164 PTPN1 EZH2 RTTN UBE3A CEACAM6

Down-regulated or lower (500):
REPS1, CDR2, PRKRIP1, PCDH9, TSG101, LUC7L, YWHAQ, RAB1A, ZFAND6, SLC35B4, COX7C, CTSD, IRS2, MTUS1, GNPAT, SRSF11, ATP8B1, GABPB1, JUP, HNRNPD, PLD5, WWOX, IGFBP3, SLC27A2, ARHGEF28,
SQSTM1, BNIP3L, TACC1, BMPR2, RABAC1, PUM2, SREBF1, UBE2Q2, SDC1, CACNA1D, RBM47, DIAPH1, AHI1, CYP24A1, CHD1, TMEM117, DNAJC11, PITPNA, PPM1G, CYSTM1, BBX, PKP4, ITSN1, AVPI1, PATJ,
TPM4, CBFA2T2, CCDC138, PAWR, FGFR1, TUT4, PLCB1, PUM1, PRKCSH, FOXP1, RIOK3, NCOA6, MALT1, NRBP1, PCMTD1, EPHX1, NCOA3, CCNI, TGM2, RPS21, PRPF6, SENP5, STAT3, ANKRD27, NBR1,
CADM1, TNRC6B, MUC5B, ATP6V0A1, SUPT6H, SHLD1, APP, SLC16A4, FTSJ3, PYGB, TANC2, TXNDC11, RNASE1, PTPRG, MTCL1, FOXN2, C5, EFNA5, ADGRG6, SSH2, ITGB5, PKN2, PTK2, ASH1L, TMED10,
ATXN1, SRGAP1, SYT17, PPFIBP1, UGDH, MORC4, PACS1, RASAL2, ABCC2, RNF145, FILIP1, ITGA3, SERINC5, GRK5, TMEM181, CAPNS1, UBE2E1, ZMPSTE24, UBE2E3, TEAD1, AP2A2, CDC42EP4, AKR1B10, R3HDM2, USP36,
SMIM44, SPATS2L, ZNF281, COX7A2, ZZZ3, FCGBP, OLA1, NOSTRIN, ZSWIM7, IDH1, SMAD2, CCDC57, TMEM267, FOXK2, APPBP2, PDXK, NR1D2, HEATR1, KCMF1, NT5C2, SPG11, BTN3A3, PPP2R2A, OTUD7B, CAPZB,
NFATC3, MSI2, RIN2, MRTFA, WDFY3, AP2A1, LRIG2, PICALM, KYNU, CHORDC1, VPS51, VMP1, PLEKHH2, BICC1, DYNC1H1, NRG1, RBM4, SP3, FMN1, ERRFI1, PHKB, SMAD3, DDX56, EDN1, EPS8,
IQGAP1, CARMIL1, TRIO, ECPAS, IDE, USP3, TENT4B, RICTOR, PTPN12, ZMYM4, TASP1, NTN4, DIDO1, VHL, ATXN2, PARD3B, PRICKLE2, BAIAP2L1, ACSL3, TCF7L2, CNTNAP3, OPHN1, BCL2L1, ZNF148, CLIP2,
AMIGO2, DSCAM, SKA2, GPATCH8, MLPH, IL6ST, TRPC1, INSR, TBC1D8, RAB28, SEMA3C, WASF2, NDUFAF6, GDF15, ZFP64, SPPL3, SETBP1, GOLM1, GAPVD1, RPRD2, AFF1, CALR, RUSC2, NECTIN2, COQ10B,
KRCC1, MCM8, SCAPER, MKLN1, RPRD1A, GRAMD1A, B3GALNT2, DOCK1, ANXA4, FAM222B, DLGAP3, RCAN3, CHFR, EXOC6B, DNAH14, SMARCC2, CDC42BPA, UBAP2, TP53, FAM13A, ADGRE5, CSGALNACT1, SVIL, ARL15, AMBRA1,
SYNRG, CYB5B, SEPTIN6, PIP5K1A, GPCPD1, TMEM192, NR4A1, TNS3, SLMAP, NFE2L2, ADAM9, AKR1C1, CNNM1, PPP4R3A, SEZ6L2, FRMD3, RBMS1, CLU, EXOC6, RRAS2, ACBD5, ACACA, BPTF, URI1, SERGEF,
PTBP3, PSME4, VPS54, RBM41, EGFR, KLF7, RASA2, SLC23A1, NR4A2, CYP20A1, TMEM123, RUFY2, LITAF, RAP1B, LPP, HERC1, EML4, AKR1C2, SWAP70, DIPK1A, TMTC2, SMURF2, CPPED1, SHANK2, COG5,
THSD7A, DHRS3, COL4A3, NEK1, HNF1A, ATP11C, RAD51B, USP8, LTBP4, PPP2R5C, RBPMS, MYADM, TANC1, NUCB1, CREM, NEB, PTGS2, EZR, SNRNP70, CP, GLYR1, ATP5MF, FAM177A1, KIF18B, PTGR1,
HIPK2, NUMB, HPGD, TMEM135, ABCC3, PRKCA, ZMYM2, SPRED2, CYBA, MTA3, GNB1, CACNA2D1, DPY19L1, SLC22A3, EML2, LGR4, CAB39, GIGYF2, FBXO31, NFX1, VPS13B, SUMO2, BMPR1B, PLEC, CAMK2D,
VASP, BLTP3B, CUL3, SLC38A10, JPT1, PIR, SORT1, GALNT10, CREB3L2, NUBPL, STK24, SNX9, GPX2, TNRC18, PDLIM5, RHPN2, ELOF1, IPO7, SOCS5, TUFM, IGFBP4, TNFRSF10B, GCFC2, RFWD3, MTCH2,
INAVA, DCAKD, RAPGEF2, NCOA1, TACC2, TIMM50, NCOR1, PCED1B, TBX18, HNRNPUL1, BCAS3, ATP1B1, BCLAF1, WWP1, ETFA, POTEF, MICU1, TRIM16, IGF2BP2, BNIP2, TXNRD1, TGFBI, PLOD2, NCEH1, ATE1,
PTPRK, YIPF4, ATF6, RB1, TNPO1, SHTN1, PRDM4, HIP1, DUSP5, MBTD1, FAM107B, CMSS1, OGA, MPRIP, GRB10, DDX46, FHIT, STAT1, FN1, ARHGAP26, SMARCC1, CHD1L, PRKD3, FNDC3B, UBL4A,
ALDH3B1, NSUN4, BRWD1, GNPDA1, TCEA1, TUBGCP5, TUBD1, ETF1, ZNF280D, CNTNAP3B, SLC25A21, NME7, TRIP4, LPGAT1, ZBTB35, IGSF1, ESF1, CREBBP, ENO1, BTBD9, DAPK1, JMJD1C, PKM, ST3GAL2, RAPH1,
PPP3CB, ZCCHC8, NKTR, ABI1, UGGT1, KIF13A, KDM6A, N4BP2L2, RPL30, SLC7A7, FLNA, HM13, USPL1, NFAT5, CEP170, DNAJC1, QSER1, TLK1, CUX1, PLA2G4A, EPC2, CAPZA1, PAPPA, LRBA, MDM2,
IGBP1, NDFIP1, NF1, MYO1D, SLC41A2, KANSL1, TPD52, SH3RF1, USP37, FAM13B, ACLY, HOMER2, NQO1, ABHD17C, RBFOX3, TLN2, THRB, BABAM2, XPO1, ZNF33A, RDH11, NSMCE2, MSN, INTS10, BEND7

Set: A549 IVOSIDENIB 1ΜM 24H
